Organism: Homo sapiens
Source: DSigDB
Evidence: expression signature from Connectivity Map microarrays

Down in MCF7 cells (3):
BRINP3, SRSF7, ZNHIT6

Up in MCF7 cells (16):
ATF3, KLHL24, ISG20, MSMO1, BHLHE40, INSIG1, DDIT4, BMERB1, CGA, PHLDA1, GDF15, TRIM2, DDIT3, LPIN1, MAFF, SLC7A11

Down in PC3 cells (1):
- APP (amyloid beta precursor protein)

Up in PC3 cells (28):
DNAJB9, IL6, CD55, SLC7A11, CDKN1A, CBLB, HSPA5, DUSP5, AMIGO2, PTGS2, RCC1, NEU1, CCNG2, TRIB3, SDF2L1, KLHL24, DDIT4, INSIG1, HMOX1, HERPUD1, PIP5K1A, HIRA, DDIT3, MMP1, ATF3,
COG5, NDRG1, RAD23B

Up in SKMEL5 cells (6):
HMGCS1 HMGCR INSIG1 MSMO1 LDLR SQLE

Compound: fluphenazine
